Organism: Mus musculus
Source: Enrichr library Single Gene Perturbations from GEO
Set type: genes differentially expressed after knockdown, knockout, mutation or overexpression of the named gene

Up-regulated or higher (6):
- Rhox6 (reproductive homeobox 6)
- Rhox9 (reproductive homeobox 9)
- Hkdc1 (hexokinase domain containing 1)
- Gkn2 (gastrokine 2)
- Gkn1 (gastrokine 1)
- Ttr (transthyretin)

Down-regulated or lower (594):
3000002C10Rik, Acot10, Acot9, Acta1, Actb, Actg1, Actn1, Actn4, Actr3, ADSS, Ahcy, Ajuba, Akap12, Akr1a1, Aldoa, Amotl2, Anp32b, Anxa1, Anxa3, Anxa5, Ap2m1, Aprt, Arf1, Arf4, Arhgdia,
Arl4c, Arl6ip1, Arpc2, Arpc3, Asah1, Asns, Atp5f1a, Atp5f1b, Atp5f1d, Atp5mc3, Atp5me, Atp5mf, Atp5mk, Atp5pb, Atp5pd, Atp5pf, Atp6v0c, Atp6v0e, Atp6v1f, Atxn10, B2m, Banf1, Basp1, BC094435, Bex1,
Bex3, Bex4, Bsg, Btf3, C1qbp, Ca2, Cacybp, Cald1, Calm1, Calm2, Calr, Capn2, Capns1, Capza1, Capza2, Capzb, Ccn2, Ccng1, Cct2, Cct4, Cct5, Cct6a, Cct7, Cd24a, Cd81,
Cdc34, Cdc42, Cdh1, Cdk1, Cdk4, Cfdp1, Cfl1, Chchd1, Chchd2, Cited2, Cks1b, Cks2, Cldn6, Cltc, Cnbp, Cnih1, Cnn2, Cnn3, Col18a1, Col1a1, Cox4i1, Cox5a, Cox5b, Cox6a1, Cox6b1,
Cox6c, Cox7a2, Cox7a2l, Cox8a, Coxfa4, Cripto, Csde1, Cse1l, Csrp2, Cstb, Ctbp2, Ctnnb1, Ctsd, Ctsl, Cul4b, Cyb5a, Cyc1, Ddb1, Ddit4, Ddx17, Ddx3x, Ddx5, Dek, Dhx15, Dnajc8,
Dppa5a, Dpy30, Dsp, Dstn, Dync1i2, Dynll1, Dynlt1a, Eef1a1, Eef1b2, Eef1g, Eef2, Eif1, Eif2s2, Eif2s3x, Eif3a, Eif3d, Eif3e, Eif3f, Eif3g, Eif3i, Eif3k, Eif4a1, Eif4a2, Eif4g2, Eif4h,
Eif5a, Elob, Eno1b, Erh, Ero1a, Errfi1, Eya4, F2r, F3, Fam25a, Fat1, Fau, Fkbp1a, Fkbp3, Flna, Flot2, Fn1, Fnbp1l, Fnta, Ftl1, Ftl2-ps, Fxyd6, Gabarap, Gapdh, Gars1,
Gdi2, Gja1, Glrx3, Cycs, Gm10221, Gm10268, Gm10269, Gm10335, Gm10709, Gm10923, Gm11847, Gm12191, Gm12481, Gm12508, Gm13363, Gm13430, Gm16374, Gm16409, GM19420, GM19558, Gm19579, GM20253, Gm2710, Gm3150, GM3601,
Gm4076, Gm5526, Gm5643, Gm5805, Gm6402, Gm6682, Gm6756, Gm6788, Gm7334, Gm8203, Gm8225, Gnai2, Gng5, Golga7, Gps1, Gpx1, Gpx4, Grb10, Gsn, H19, H2ac23, H2ax, H2az1, H3f3b, H3f5,
Hax1, Hcfc1r1, Hdac1, Hint1, Hmgn1, Hmgn2-ps1, Hnrnpa0, Hnrnpa2b1, Hnrnpa3, Hnrnpab, Hnrnpc, Hnrnpf, Hnrnph1, Hnrnpk, Hnrnpu, Hnrnpul1, Hsp90aa1, Hsp90ab1, Hsp90b1, Hspa5, Hspa8, Hspb1, Hspd1, Hspe1, Ier3,
Ifit3, Ifitm1, Ifitm2, Ifitm3, Igfbp2, Igfbp4, Impdh2, Itga6, Itm2a, Jpt2, Kpna2, Krt18, Krt8, Lamp1, Laptm4a, Lbr, Ldha, Lgals1, LOC100044627, LOC100048552, LOC100503055, LOC100503721, LOC100504784, LOC100504949, LOC630855,
Magoh, Marcksl1, Matr3, Mcl1, Mdh2, Mdk, Mdm2, Mfge8, Mir682, Morf4l1, Morf4l1-ps1, Morf4l2, Mrfap1, Mrpl24, Msh6, Msn, Mtm1, Myadm, Myl12a, Myl6, Naca, Nae1, Nanog, Nap1l1, Nckap1,
Ndufa1, Ndufa13, Ndufa2, Ndufa7, Ndufb11, Ndufb4, Ndufb6, Ndufv2, Nedd4, Nedd8, Nhp2, Nme1, Nme2, Nono, Npm1, Nucleolin, Nudcd2, Nutf2, Oaz1, Oaz1-ps, Odc1, P4hb, Pabpc1, Pabpn1, Pacsin2,
Paics, Paip2, Pcbp1, Pcbp2, Pcna, Pdcd5, Pebp1, Perp, Pfdn1, Pfn1, Pgam1, Pgk1, Pgrmc1, Phgdh, Phlda1, Phlda3, Phldb2, Pkm, Platr10, Plin2, Plp2, Pno1, Polr1d, Polr2g, Polr2l,
Polr2m, Ppia, Ppib, Ppid, Ppp1ca, Ppp1cb, Ppp1cc, Ppp2ca, Ppp2r1a, Prdx1, Prdx2, Prkci, Prmt1, Prpf8, Prtg, Psma2, Psma3, Psma4, Psma5, Psma6, Psmb4, Psmb5, Psmb6, Psmb7, Psmd12,
Psmd14, Psmd6, Psme2, Ptges3, Ptma, Pmp22, RAB1, Rack1, Ran, Ranbp1, Rbbp4, Rbbp7, Rbm3, Rbms1, Rbmxl1, Rbp1, Rheb, Rhoc, Rnf128, Rnps1, Romo1, Rpl10, Rpl10a, Rpl11, Rpl12,
Rpl13, Rpl13a, Rpl14, Rpl14-ps1, Rpl15, Rpl17, Rpl17-ps10, Rpl18, Rpl18a, Rpl19, Rpl21, Rpl22, Rpl22l1, Rpl23, Rpl23a, Rpl24, Rpl26, Rpl27, Rpl27a, Rpl28, Rpl3, Rpl31-ps12, Rpl32, Rpl34, Rpl35,
Rpl35a, Rpl36, Rpl36a, Rpl36al, Rpl37a, Rpl37rt, Rpl38, Rpl39-ps1, Rpl4, Rpl41, Rpl5, Rpl6, Rpl7, Rpl7a, Rpl8, Rpl9, Rplp0, Rplp1, Rplp2, Rps10, Rps11, Rps12, Rps12-ps24, Rps13, Rps14, Rps15,
Rps15a, Rps16-ps2, Rps17, Rps18, Rps18-ps6, Rps19, Rps2, Rps20, Rps21, Rps23, Rps24, Rps25, Rps26, Rps27, Rps27a, Rps27l, Rps27rt, Rps28, Rps29, Rps3, Rps3a1, Rps4x, Rps5, Rps6-ps2, Rps6-ps4,
Rps7, Rps8, Rps9, Rpsa, Rras2, Rtraf, S100a10, S100a11, S100a6, Sap18b, Sarnp, Scd2, Scpep1, Sdhb, Sec61g, Selenoh, Sem1, Septin4, Septin7, Serpine2, Serpinh1, Set, Sfr1, Sgk1, Spp1,
Sinhcaf, Skp1, Slc25a3, Slc25a4, Slc25a5, Slc2a1, Slc2a3, Slirp, Snrpb, Snrpd2, Snrpe, Snrpg, Snu13, Snx17, Sox2, Sparc, Spcs1, Spink10, Spint2, Sptan1, Srp14, Srp54a, Srsf5, Ssr2, Ssr3,
Stmn1, Sumo1, Sumo2, Swi5, Taf9-ps, Tagln, Tbca, Tbrg1, Tceal8, Tceal9, Tcp1, Tdg, Thbs1, Timm17a, Timm23, Tjp1, Tma7, Tmed9, Tmem165, Tmsb10, Tmsb4x, Tomm20, Tomm6, Tpi1, Tpm1,
Tpm4, Tpt1, Trh, Trim28, Trp53inp1, Tsc22d1, Tspan3, Tuba1b, Tubb2b, Tubb5, Tubb6, Txn1, Txndc17, U2af1, Uba2, Ubb-ps, Ubc, Ube2c, Ube2d3, Ube2e1, Uba52, Ubxn1, Uqcrb, Uqcrc2, Utp3,
Vbp1, Vcl, Vcp, Vdac1, Vdac2, Vdac3, Vgf, Vim, Vps35, Wnk1, Ybx3, Ywhab, Ywhae, Ywhah, Ywhaq, Ywhaz, Zfp42, Zfp600

Set: Gata3 OE mouse GSE12999 sample 2531
Study: GSE12999
